Gene list: Genes Changed In WT Vs R6/1 Both Treated With AAV2/1-control GSE139847
Species: Mus musculus
Database: Enrichr library HDSigDB Mouse 2021
Study: GSE139847
Set type: gene signatures collected for Huntington's disease research
Resource: https://www.hdinhd.org/

Genes (528):
Abca7 Abi2 Abi3bp Actn2 Actr3b Acvr1c Acvrl1 Adam23 Adcy1 Adcy2 Adcy5 Adgrg1 Adora1 Adora2a Ahi1 Akap5 Alas2 Amotl1 Ankrd33b Anks1b Ano3 Antkmt Ap1s1 Apold1 Arap2
Arc Arel1 Arhgap10 Arhgap15 Arhgap32 Arhgef2 Arhgef9 Arl4d Armc1 Armcx6 Arpp19 Arpp21 Asap1 Asb11 Asphd2 Atad2b Atf6 Atl2 Atp11b Atp1a1 Atp2a2 Atp2b1 Atp2b2 B3galt2 Baalc
Baiap2 Baiap3 Bhlhe40 Bnip3 Bsn Btbd10 Btbd8 Btg2 Cabp1 Cachd1 Cacna2d3 Cacnb1 Cacnb3 Cacnb4 Cacng3 Cadm2 Calb2 Calm1 Calm2 Camk1d Camk1g Camk2a Camk2b Camk2n1 Camk4
Camkk1 Camkk2 Camkv Cap1 Cap2 Cbln1 Ccn1 Ccn2 Ccsap Cd34 Cd4 Cdh9 Cdk17 Cdk5r2 Cdkl5 Chgb Chn1 Chrm1 Chrm3 Chrm4 Ciart Cln3 Clspn Cnksr2 Cnnm3
Cnr1 Coch Coq10b Cplx2 Cplx3 Cpne9 Cracd Cracdl Ctxn1 Ctxn2 Cyp26b1 Dbp Dclk1 Ddit4l Ddn Dgkb Dgkh Dgkz Dio2 Diras2 Dkkl1 Dlgap1 Dlk1 Dnajb2 Dnajc21
Doc2a Dock3 Dpf1 Dpy19l1 Drd1 Drd2 Dusp1 Dusp14 Dusp6 Ece2 Efhd2 Egr1 Egr2 Egr3 Elmod1 Enc1 Ephx4 Epop Erbb4 Erc2 Erf Ergic3 Erh Etv1 Etv5
Extl1 Fam131b Fam163b Fam234a Fam43a Fam81a Fat3 Fbxl16 Fbxw7 Fdft1 Fgfr1 Fhl2 Fkbp14 Fmr1 Fos Fosl2 Foxp1 Fst Fut9 Fzd7 Gaa Gabra4 Gabrd Gadd45a Galnt16
Galnt2 Galntl6 Garnl3 Gas7 Gask1b Gcnt2 Gcnt4 Glce Glt8d2 Gnb5 Gpcpd1 Gpd1 Gpld1 Gpm6b Gpr158 Gpr26 Gpr83 Gprasp2 Gprin3 Gpx3 Gria3 Grin2a Gsg1l Hap1 Hcrt
Hecw2 Hipk4 Hivep2 Hkdc1 Hlf Hmgcr Hmgcs1 Hmgcs2 Homer1 Hpca Hrh3 Hrk Hsd11b1 Htr1b Htr2a Id2 Ier5 Igfbp4 Igfn1 Igsf9b Inf2 Inhba Inka2 Insyn2b Irf2bp1
Irf3 Irs4 Itga9 Itih3 Itpka Itpr1 Ivns1abp Jcad Josd1 Junb Kalrn Kank1 Kcnab1 Kcnb1 Kcnh1 Kcnh3 Kcnh4 Kcnh7 Kcnip2 Kcnip3 Kcnj4 Kcnk2 Kcnq3 Kcnq5 Kcnv1
Kctd1 Kctd17 Kctd6 Kif5c Klc4 Klf10 Klf16 Klf2 Klf9 Kndc1 Krt1 Krt222 Lamp5 Lats2 Limk2 Lingo1 Lipe Lman2l Lmo4 Lpcat4 Lrrc10b Lrrc8b Lrrk2 Ltbp3 Luzp2
Ly6h Lynx1 Lzts2 Lzts3 Magel2 Mal2 Malat1 Mapk1 Mapk6 Mast3 Mat2b Mctp1 Mef2c Mgll Mid1 Mmd Mrgpre Mtpn Myl4 Myo3b Myt1l Ncald Nckap1 Necab1 Necab3
Net1 Neto1 Neto2 Ngef Nnat Npas4 Npnt Npr2 Nptn Nptxr Npy Nr1d1 Nr1d2 Nr4a1 Nr4a2 Nr4a3 Nrep Nrgn Nrip2 Nrsn2 Ntm Numa1 Nxph3 Nynrin Obscn
Olfm1 Olig1 Opcml Oprd1 Oprk1 Osbpl1a Osbpl8 Otulinl Pak5 Pamr1 Patj Pcdh20 Pcdh8 Pcdhgb5 Pcp4 Pcsk2 Pde10a Pde1b Pdp1 Pdyn Penk Per1 Per3 Pex5l Phactr1
Phactr2 Phf24 Phyhip Pitpnm3 Pknox2 Plcb1 Plcd4 Pld3 Plk2 Plk5 Plxdc1 Plxnd1 Pmch Pmepa1 Polr2a Ppp1ca Ppp1r1a Ppp1r9a Ppp2r2a Ppp2r2c Ppp3ca Ppp3r1 Ppp4r4 Pradc1 Prickle1
Prkcb Prkce Prkdc Prmt2 Prmt8 Prpsap1 Prrt2 Prss23 Prss35 Psd Psd2 Pter Ptk2b Ptn Ptpdc1 Ptpn7 Ptpro Ptprt Qtman R3hdm1 Rab40b Rab9b Rapgefl1 Rasd2 Rasgef1a
Rasgef1b Rasgrp1 Rasgrp2 Rasl10a Rasl11b Rassf3 Rbfox1 Rbfox3 Rbm28 Rcn3 Rdm1 Rgs11 Rgs14 Rgs2 Rgs4 Rgs7 Rgs7bp Rgs9 Rhobtb2 Rin1 Robo2 Robo3 Rph3a Rragd Rspo2
Rtn4 Rtn4r Rxfp1 Ryr1 Samd14 Scg3 Scn4b Sco2 Scube1 Sec14l1 Sema7a Septin11 Septin5 Septin7 Serpini1 Sfmbt2 Sgk1 Sgtb Sik1 Sipa1l1 Skil Sla Slc1a2 Slc24a2 Slc39a10
Slc6a11 Slc8a2 Slit1 Slmap Smoc1 Smoc2 Snap25 Snn Sorbs2 Sort1 Sparc Spata2l Spint2 Spry2 Sstr2 St3gal5 St6gal2 St8sia3 Stac2 Stard8 Stk32c Strn Syndig1l Synpo Synpr
Syt1 Syt12 Syt16 Syt2 Sytl2 Tafa1 Tbc1d30 Tbc1d8 Tef Tesc Tex261 Them6 Tiam2 Timp2 Tlk1 Tmem121b Tmem130 Tmem132b Tmem255a Tmod1 Tnnc1 Tppp3 Traip Trank1 Trbc1
Trh Trhr Trib1 Trim23 Tspan7 Tspyl5 Ttc19 Ttc9b Tyro3 Usp2 Vat1 Vip Vipr1 Vmp1 Vps29 Wasf1 Wdr6 Whrn Wnt9a Wtip Zbtb18 Zbtb20 Zcchc12 Zcchc3 Zdbf2
Zfyve28 Zic2 Zmat2
